Organism: Homo sapiens
Source: Harmonizome dataset Carcinogenome Chemical Perturbation Carcinogenicity Signatures
Set type: small molecule perturbation
Association: gene-small molecule perturbation associations by differential expression of gene following small molecule perturbation
Measurement: gene expression by L1000 assay

Increased expression (1000):
LGMN, CDPF1, TAC4, FOXO4, NUDT9, DNM1, ZDHHC6, UBE2L6, TBC1D10C, PLA2G15, MLLT11, CBR1, ST3GAL5, CARMIL1, PTPN1, STX1A, AMDHD2, H2BC12, DFFA, HMG20B, DNAJB2, MCOLN1, POLD4, ALDOC, CEBPZ,
H2BC21, NIT1, ALAS1, BACE2, GNAI2, PIK3R4, ZFP36, CORO1A, CYCS, ARFIP2, INTS3, TMEM50A, CCND3, RPS6KA1, DUSP6, EGR1, FCHO1, ANO10, TCEA2, LSR, TIMP2, BPHL, CAB39, TMCO1, STIMATE,
HMOX1, SLC25A44, ABCF3, CGRRF1, BNIP3L, CHMP6, TIPARP, ATG2A, MALT1, GSTZ1, PAIP2B, GOLGA7, NPDC1, LRPAP1, CCNA1, PRKCD, ORMDL2, RRS1, SETD3, TERF2IP, CCDC92, CALM3, KDM3A, SLC25A4, IGFBP3,
SIGIRR, CNPY4, SETD1A, SSBP2, PPARD, SCYL3, CREG1, DYNC2I1, UNC93B1, ZNF646, STXBP2, GPR162, ATP6V0B, DNAJB1, TLE6, SPEG, ABHD4, GRWD1, TNFSF9, RTN2, TARS2, LRP10, RAB21, KCTD17, PIK3R3,
TRAPPC6A, STUB1, GET3, ID2, RNF167, H2AC6, ATP6V1D, HSPA1A, RND1, COG7, ARPIN-AP3S2, YTHDF1, FRS2, GCDH, APBB1, MAP7, BORCS6, YPEL5, CASP9, SMARCD3, PLCH2, STXBP1, NPHS1, ADGRL1, AAMDC,
MVP, SEMA6C, UBE2W, IQCC, TCF15, STAT3, PDE6D, PBXIP1, CLEC16A, SHARPIN, WDTC1, YJU2B, DYRK3, MPV17L-BMERB1, HINFP, ZNF205, PPP1R13B, RAP1B, SIX1, ARHGEF18, MTERF3, COG2, KIF5C, WDR19, TYW2,
METTL25B, SPSB3, PTP4A3, TNFRSF13B, MYO9A, PIAS3, ROGDI, ARL3, IGFALS, CTR9, ATP6V1E1, ROM1, FBXO2, LMBR1L, CATSPERH, HDAC7, KANK3, CAP1, KAT6A, CSRNP2, BAMBI, MNAT1, SLC8B1, PRR13, CYTH1,
NME7, RAC2, CRX, VRTN, ASB6, SFTPB, CRK, PLPPR2, SHOC2, VAT1, FURIN, ATP6V1C1, OSGEPL1, RSU1, H2BC5, APH1B, NPR1, CLBA1, SYP, GABARAPL2, BBC3, WDR44, FIG4, GNA11, FUCA1,
KLF7, ST8SIA4, FAM117A, SHC1, FAM107A, AHDC1, GIPC1, TBPL1, EVL, PLS1, ACBD4, BET1L, EPN2, AKAP8, DNALI1, SPI1, GPR137B, USP8, GPN3, ELAVL3, SLC12A9, AMN, NECAP2, NAB2, DOHH,
MAPK8IP2, RPA3, TBC1D15, SNAPC2, SCGB1D1, HSD17B14, OXCT2, GNS, SLC22A17, RFNG, TRAFD1, CHST8, GRINA, NCOA3, MTCH1, CLSTN3, MORN1, SLC2A6, MAPK8IP3, H2BC4, ABCA7, STAT1, GET1, BCAS4, ARVCF,
UBTD1, TRAPPC14, SCPEP1, SNN, ITGA7, MAPK3, TCN2, UCN, TBXA2R, SIRPA, EIF2B2, PRUNE1, PCDH1, AP3M2, BCAM, MAP1S, CSNK1E, RB1CC1, NFKBIL1, MKLN1, OSTF1, BBS4, RPS6KB2, BIN3, GAL3ST4,
PMS2, PPP2R5B, ZSCAN2, NUCB2, ATP6V0C, HAND2, DZANK1, PICK1, KRT3, UNC13A, RCE1, CTBP2, PPP1R16B, DNAAF8, TPPP, CALCOCO1, UGDH, DYRK1B, MRNIP, ING1, FAM110D, FBXL12, UPF2, CYP21A2, UBE3C,
RIDA, CATSPER2, BBS10, ABHD6, LDHC, WDR47, TUFT1, ZNF394, HPS5, ADGRD2, MSRB1, TRPS1, RASA4, AKAP8L, GOLGB1, TUBA4A, MYLIP, MBD1, OCEL1, PIM2, SMIM44, PARP6, ARF3, ABCG1, CDKN1C,
SH2B1, ZCCHC14, TRIM62, UBXN2B, H2AC7, TUBB2B, SDK2, PITX3, PFKFB3, HECTD3, TP53BP1, NOSIP, TAOK2, VAMP4, RASGRP2, GFOD1, RPS26, FAM131A, SLC1A1, PNRC1, ABHD8, DHDDS, TUSC2, CACNA2D2, AARS1,
PCMT1, PPP4C, CDR2L, CLCN1, OBP2B, GLB1L, CYB561, WDR25, DOK7, HPCAL4, DUX4, L2HGDH, FUT7, MXI1, ICAM5, SYT12, SYF2, ARID5A, SLC6A7, TOP6BL, ZBP1, INTS5, NPL, MAGEB2, AFTPH,
SNPH, GDAP1L1, ALDH3B1, KIFBP, TIAM1, RARA, UQCRH, INTS8, TTC1, RBKS, DMPK, GPHRA, PIAS1, IDUA, CDIPT, EVX1, DCAF10, RUBCN, HABP4, SPEF1, ABCB8, GIN1, CDK5R2, RNF13, PI4K2A,
RNF114, TUT1, PLK3, ALKBH4, FASTKD5, GNB5, CYP2R1, SKIC2, GMCL1, COPS7B, BAG3, SALL2, RNF170, ARHGDIG, PEX11B, TERF1, CCDC28A, KCTD13, PSIP1, ARHGEF3, DRAP1, HDAC5, GSTP1, CD9, ZNF302,
CRYZL1, CEBPE, ZDHHC11B, WASHC5, PPP2R5A, SGF29, FBXW7, MAGEH1, TCFL5, SDHA, MAST3, CDH15, MEF2D, ICAM1, BBOX1, DDX10, H2BC9, GTF2A2, ZER1, AGER, ZNF143, PRPF18, MDFI, PAOX, LMF1,
EML1, EDC3, AKTIP, COPB2, PCDHA10, SPTLC2, MTMR14, GBA1, RNF34, MARCHF2, ZNF768, CYP11B2, ATP6V0D1, DOC2A, PARD6A, LSM14B, NDNF, PGGHG, SLC13A2, AKIRIN1, NGB, DAPK3, RNF25, TOR1B, CSPP1,
MAP3K3, TXNRD1, NDUFV1, TTLL3, RBBP5, UBN1, SH3BP5, SPATA7, PRDX1, RAB11FIP5, COLQ, CYP2A13, KIAA0040, CPT2, ZBTB48, CPM, ENTHD1, DOK1, H1-2, KLHL24, WDCP, CSNK1G1, MACO1, ECHDC3, MTRR,
TNFSF12, THEMIS2, TNRC6B, ERBB4, CCP110, LYRM9, IFT46, CHMP1B, PIK3R2, KIAA0319, ARL8B, LIG4, PREPL, PINK1, TMSB10, IFT140, PPP4R3B, SEPHS2, ACTR6, YY1AP1, UNC45A, NCOA1, RASL12, KIAA1614, CLPTM1,
LIAS, KCNH4, NME5, ADRA2C, EPHX1, SQSTM1, WIPI2, MSH5, SLC17A3, EFNA3, PNPLA2, MYL10, CCDC181, SPATS2, LOC127933115, ADRB2, HUNK, PTMS, NTRK1, LRCH4, ZNF212, AP5Z1, ACOT8, GPSM3, RAB3A,
ZMYM1, ENPP4, CDKN2D, DHX40, ZNF671, ZNF500, PHF1, FKBPL, ACE, CAMLG, PLPP6, NAPSA, RAB8B, HS3ST2, PACSIN1, ZKSCAN7, PIGQ, SGCE, SH2D3A, GIPR, ZNF34, CHRD, CD81, ZNF281, RHOT2,
CCL17, TIMM10B, CCDC71, ARMCX5-GPRASP2, TUBG2, SQOR, KDM5A, FXYD7, TRIM45, MARK4, CCIN, ARHGAP29, SERGEF, LCMT1, GRK1, ALKBH1, IGF1R, FFAR3, DRC11, CFB, TRAM1, ATG101, BCL3, CDH22, PDCD1,
PHC1, GJA8, DDB2, LIN37, GIGYF2, IZUMO4, NLGN3, UBXN1, USP6NL, MAP3K14, LRP2, WDR7, SLC50A1, BAZ2A, SDF2, ALX3, MMUT, STAU2, PSMD9, MEGF8, ABCC5, TPMT, SOX15, LSM1, DHRS9,
ARHGAP25, GDF2, BLCAP, SMAD6, HIBCH, COG4, LEMD3, ATF6, FBXL15, EID1, GINS4, SNAP29, PNMA3, CDK9, ACAD10, MUC3B, PPM1D, VPS11, RING1, NAT8, COX7A2L, ATG12, BAIAP3, FGD6, SMPD1,
WWC1, IER5, PEX3, DNAJC8, CNNM4, ZC2HC1A, SNIP1, BOLA1, TRIM3, TSC22D4, MAPRE3, GM2A, CD37, HCFC1R1, RIC8A, ZKSCAN4, SLC26A1, TSPYL2, SIRT2, SNX27, ARMC7, SRPK2, RRAGC, C1QL1, ERI3,
RALB, APP, ANKRD46, ASCC1, TPM2, MFAP4, TRMT1L, LTC4S, SCNN1A, MDH1, OPRD1, TEX14, HECA, NEU2, ARMCX2, TRIM11, SORBS3, BCKDK, PIP5K1C, BET1, CYP46A1, TSC22D3, PKD1, CREBL2, SERPINI1,
DALRD3, CYP2W1, NFIA, ANAPC2, FOXO3, CDK2AP2, DAG1, ANKS1A, CD79B, DKKL1, SIRT3, GDI1, ZNG1A, SPATA2L, SRP54, ZBTB22, GTF2E1, IL18BP, CHMP1A, CD40, CALM1, TBC1D19, BORCS8, SSTR3, HTD2,
IL17RA, GOLGA2, ITGA5, FOLR3, PFKM, CRIP2, CLCN7, BCCIP, RNF115, AASS, PLCL1, CSRP1, FABP3, EXTL1, NMRK2, IER2, PAFAH1B3, KLHL26, DHX29, UNC119, TSPAN3, ZBTB7B, GLYR1, PCSK1N, IFT27,
GTF2B, EYA4, RNF5, TRMT61B, RPS6KA2, SLCO2B1, EFL1, RHOF, CACTIN, RNASE12, CELF3, TMEM121, FOLR2, DCUN1D2, CRY2, LDHB, PRKD2, DGCR6L, CLDN9, TOLLIP, JPH2, TJP3, AAGAB, RASA4B, LSP1,
DNMT3A, GNB1L, WLS, MICU1, FAM32A, H1-0, TEAD3, EIF4A3, CDADC1, RGL4, GLCE, ZNF324, FOXC1, RSF1, GJA1, ARMCX4, NCDN, LMAN2L, MTNAP1, BASP1, EBI3, CERS4, GABRD, GPBP1L1, POLL,
LRRFIP1, SPINT1, TOMM40, MOGAT3, UBR5, CLIP4, OGA, ARPP21, ANKZF1, SLC28A1, HOOK2, ARID4B, PDSS2, DHX57, CHMP7, MPV17, FLT3LG, EHD4, FGF17, USP20, RSPH6A, ADAMTS7, VAC14, CMTR1, CD2BP2,
CYP17A1, PTAFR, OSGIN1, GSTM2, ANGPT2, MAP3K10, RDH5, RB1, NCAPD2, H2AC11, TDRD7, ADIPOR1, ASTE1, HCN2, SLC35C1, DNAJB5, PER1, VIPAS39, ACTR5, ZNF79, NLK, PPM1B, ANKHD1, ZNHIT1, CITED2,
ZNF573, XAB2, KCTD5, TEFM, XRCC2, SHISAL1, SLC9A3, APBB3, BBS9, CACNA1B, LAIR1, ORC4, NDUFB3, ZSWIM8, SKP1, BCAT2, SLC46A3, PPY, FNBP1L, POLR2J3, ZNF224, SLC67A1, POGZ, NRBF2, RGPD1,
ARMC1, ADRA2B, MAPT, FUZ, ACTR3B, BBS1, AVPI1, LDHD, WDR91, IQGAP1, MAPK4, FLRT3, DRC9, EFCAB14, SEC22A, MRPS14, PARG, TBP, CDKL3, C1QA, GRAPL, ADAR, CRIPT, HSPA1B, KCNJ4,
UAP1L1, KIF2C, ATG4B, DBH, PLCB3, APPBP2, AP1B1, ZNF358, ZHX3, HPSE, TMEM41B, TMEM53, TMEM160, HRH3, HSPB2, PRKACG, TBL3, USP15, RAD52, CAND2, TCF7L1, AGAP2, VPS28, TXNL4B, PHF21A,
PIERCE1, FTO, FGFR1, SIN3B, HCFC2, MFAP1, MPHOSPH8, XYLT2, SURF1, THRA, VAMP7, SEC62, PRR14, SIRT4, SSTR5, FBXO3, EIF4G3, GABARAPL1, GDAP2, EMD, ATP6V1H, SRGN, CIC, ADAMTSL2, ERCC2,
MLF1, H2AZ2, AP3B2, IFT81, OSBPL1A, OSER1, CRABP2, H2AC25, SERTAD3, TMEM59L, CCDC57, KRT86, RBM12B, RUSF1, CHRNE, IRF3, CCDC25, ZNF14, KCNAB2, PHF20L1, TP53TG5, H2AC19, STIM1, OPLAH, ZFC3H1,
RBM6, BEST1, JARID2, TPSD1, IFT38, EPAS1, UBL5, ARMCX3, LILRA3, STX5, ARHGEF10, NCOR2, GCC1, DLGAP4, NR1I3, RIN1, MAN2B1, BAZ1B, MED20, SERINC3, LIMD2, SLC6A3, CBX6, UBE4A, STX12

Decreased expression (624):
RPIA, SLC35F2, FOSL1, TLCD3A, SLC5A6, HMGA2, PGM1, KEAP1, PLOD3, TRIB3, TCERG1, ADI1, PSMG1, RRAGA, SPAG4, SLC25A13, CNDP2, TCTN1, LOC124907782, PLK1, UBE2C, SUV39H1, CCNA2, NFKBIA, ETFB,
CCDC86, PCBD1, STAP2, FAIM, ITFG1, ICAM3, DCK, POLE2, DCTD, PLEKHJ1, TMEM109, SLC7A5, CDK4, CDK1, ATF5, SACM1L, PCCB, CD320, TIMM9, SPAG7, ISOC1, TATDN2, ITGB5, ECH1, MRPS16,
DHRS7, PPP2R3C, GLOD4, LRRC41, CCNB2, MAPK13, DSG2, BNIP3, FBXO7, CCNB1, IARS2, ZW10, NUP85, SOAT2, SCCPDH, TM9SF3, NNT, MELK, ENOPH1, MICALL1, DECR1, SPDEF, RAP1GAP, PHF2, TSPAN4,
CHEK1, RPS4Y1, FIS1, CDKN1B, GTPBP8, POLR2I, MYLK, TSPAN6, ERO1A, MRPL12, LSM6, SENP6, PSMB10, GALE, FOXM1, MYBL2, PUF60, NUP88, CRYZ, DDX3Y, HMGCS1, TMEM97, ASPSCR1, MAD2L1, FXN,
ITIH2, HEBP1, ZBED1, TNFRSF21, AURKB, PAICS, KIF4A, IGF2BP2, PCK2, ADORA2B, SLC25A38, SLC2A1, PYCR1, CDC20, PCNA, ACOT2, DEPDC1, ASGR2, MGST2, FBXO5, CD58, ITGAE, IFRD2, USP22, ST6GALNAC2,
NENF, PSMD10, SYPL1, NCK2, NSMAF, ERBB3, TPM1, NCAPH, SOX5, BUB1B, MRPS2, AMBP, TARBP1, FXYD3, GNPDA1, GTPBP6, APOB, IGFBP1, KLHL21, KANK1, TIMCC, PROS1, FOXA2, REEP5, TFDP1,
C5, EPS8L3, IRAK1, PMM2, ZFY, ACAA1, FHL2, HMGCR, WDR77, C2CD2, SLCO1B3, HLA-DOB, CAPNS1, HADH, FERMT1, ANXA7, CASP7, AHSG, SLC1A4, ACOD1, SNRPA, NSD2, ANAPC1, MSRA, MANEA,
SERPINA7, CDT1, ALDH18A1, DPP3, GBE1, CPNE2, VAV3, PPARG, ZWINT, PROSER1, ATIC, NT5DC2, GATA4, PSAT1, PPIP5K2, ENOSF1, MAPK1IP1L, LPGAT1, PHKA1, APOA2, SPC25, LGR5, CRTAP, ORM2, SERPINF1,
GPX2, IL4R, ANP32B, CDC45, TNIP1, MZT2A, PGAM4, SH3TC2, PIH1D1, PLEK2, AGA, CD99, SUMO4, DEK, EXOSC8, STAMBP, LSM5, MYO19, KIF11, FOXE1, TRIP13, NR2F6, UBA2, ZMIZ1, TMED5,
NDC80, RNF43, DNAJC9, TTC19, CTDNEP1, APOH, ERBB2, GFPT1, DTL, HSPD1, MRPL19, LMNB1, ABL1, SMYD2, MORC3, PIEZO1, MZT2B, KRT13, MTMR2, RPH3AL, OXCT1, ACSL5, DBF4, ELOVL2, UGT2B10,
MORC4, CENPM, VRK2, IARS1, PPIC, CNPY3, GSTO1, CMPK1, B4GAT1, FDFT1, CAAP1, PLK4, KIF15, BIRC5, TEAD4, ENTPD6, UCK2, USP13, TMEM43, MYD88, RCC1L, STEAP1, HMGB2, FABP1, RFX7,
TTK, PBK, UFL1, SORD, HACD1, SPRY2, NLRX1, NUP62, SREK1, PSMB6, TLE1, DERA, INHBE, SHCBP1, CHD1L, ACYP2, VARS1, RFC3, MAPKAPK5, FANCG, CCNJ, TFF2, HOXB9, PTS, LSM7,
TICAM1, ATP10B, THOC1, MATN3, COL9A2, GAR1, MCM5, DAZAP1, POLD1, NGRN, MCM7, POLA2, FEN1, WSB2, CARS2, SLC35B1, TPGS2, FAM169A, CDK5R1, CCR5, TXNDC5, HPD, CAPN15, NME2, NDUFB2,
MTR, GPER1, DLGAP5, TFPT, RBM15B, GUF1, FGFR4, AKR1D1, NCAPD3, XRCC3, CENPX, SERPINA1, GCN1, HJURP, HDDC2, MYDGF, CTPS2, ELAC2, NUP153, IBTK, TF, RTCA, CSPG4, KDM5D, TERT,
URB2, GAS2, CST3, ASB9, TRAF1, SLC7A1, YAP1, NUDT21, LYRM1, FBN1, ITPA, GINS2, CENPN, MCCC2, ANXA1, ECT2, UBE2E3, DKK1, PLAA, USP11, SMARCAL1, A1CF, IPO5, PHF11, CHAF1A,
PTPRZ1, TIMM13, PGC, CRELD2, GNG4, NFKB1, COA3, ECPAS, KIF18B, PRC1, IDE, EPYC, SRMS, OGFOD3, SERPIND1, MPDU1, FBF1, SHMT2, YOD1, ADH6, ASPM, MTO1, TOP2A, SRD5A3, HMGB1,
NUP54, SEC23A, POLK, USP24, PRR7, ZMYND11, NIT2, CTSE, SLC17A9, DNAJC15, HSPE1, EOGT, RHBG, MBNL3, PRDX4, YKT6, ALCAM, DTYMK, SLC20A1, CD207, S100A13, XPOT, FKRP, XIAP, RPS6KA3,
MBL2, DONSON, PEG3, PRPS2, PIGP, KAT2B, CHURC1-FNTB, LSM3, STOML2, GTF2IRD1, LYZ, NFE2L2, FGFBP1, CCL11, PPIF, ALDH5A1, SNRNP40, SLC1A5, DCAF17, GZMB, PRPSAP1, VCP, OIP5, PFKL, GPA33,
ANKRD44, SEPTIN8, MSANTD2, PHF10, UBXN8, PLAC8, MOXD1, SAA4, DNAJC11, EPHA2, ADSS2, MRPL23, CDC73, USP9Y, TP53, SERPINC1, CCDC59, PPP1R8, SPIN2B, NDC1, ZIM2, AVEN, QTRT2, CPB2, ARL2BP,
NEK3, C1QBP, TBCB, ITPRID2, SCRN1, MKI67, DUSP3, RNF144A, QTRT1, CDCA3, CEBPD, PIP4K2B, PHTF1, GTSE1, PSMC6, AURKA, CCL7, CA9, VDAC1, STAT5A, MYRIP, CHAD, MLH1, RRP12, UTP20,
WDR18, IL18R1, SKA1, VIL1, MTA1, USP7, RIOX2, CD48, THYN1, PRMT1, PTPN3, EIF4G1, SAMM50, DSCC1, RNF39, RTP4, SIAH2, GNAS, THOC7, MAGEA10, SLC30A10, ITGA4, AP4M1, HEATR1, COL4A2,
WDR12, CYP7A1, ADCY7, MRPL39, MCM10, HLA-DMA, CHPT1, SPRR3, BORA, PACSIN3, PARVB, TYMS, MCMBP, MLPH, PSRC1, TNS3, RIPPLY3, ARFGEF2, INAVA, KCTD20, FADS2, NAAA, UFC1, NT5E, ADTRP,
MBNL1, SLC6A1, ANXA6, CDC25A, MYO5C, PARP2, URGCP, HEXB, SDF4, HMMR, TCEAL4, CDCA8, ACOT9, SOX4, G6PC3, MAP3K4, LOC100652777, PARP4, PTER, DCPS, FCN1, MED24, ARPC3, ABT1, HBZ,
SP3, CEMIP2, SRPX, LANCL2, RRM2, GPR63, KCNMB1, CPED1, RCN1, LAP3, PSMA3, CLDN1, HMBS, CDC6, DHX30, ZCCHC8, ELF4, DUS1L, KCTD15, PGLYRP4, SCUBE2, ANKRD34C, RAB11FIP2, TSHB, CCDC88C,
UXT, VCAN, SYNCRIP, FANCI, TUBG1, SPTA1, TSEN2, PIGZ, LAD1, TPX2, RNPEP, METTL4, PRNP, RBM14-RBM4, ALDH3A1, ROBO1, FCGRT, TWF1, ACTR10, SRC, DUSP9, DLK1, MAP4K5, LPAR3

Gene list: CRCGN008_HEPG2_24H:K09
vorinostat 5.0 um perturbation at 24 h in HEPG2 (Carcinogenome)
